Antihypertrophic Regression Exercise-Induced Physiological GSE161030 1
Mus musculus, Enrichr library RNAseq Automatic GEO Signatures Mouse

Study: GSE161030
Set type: genes differentially expressed between conditions of a GEO RNA-seq study

Up-regulated or higher (250):
Tlnrd1, Plau, Pi16, Furin, Adgra2, Adamts9, Slc17a7, Itm2c, Eeig1, Scn4b, St6galnac3, Mkrn1, Hba-a2, Rgp1, Timp2, Shank3, Card10, Snx18, Marcks, Tent5c, Tnfrsf1a, Cxcl12, Sall2, Gprc5b, Ksr1,
Rasl12, Piezo1, Ldlrad4, Rpl37rt, Pdk4, Ccl21f, Gabarapl1, Pgam1-ps2, Junb, Jag1, Btnl9, Mtcl2, Olfml2a, Plpp3, Hbb-bt, Sema4c, Nelfb, Chpf2, Retreg2, Alas2, Arsa, Rps27a-ps2, Gm10163, Notch3, Ahnak2,
Aoc3, Adam15, Grk5, Ubc, Dact1, Mmp14, Efr3b, Igfbp5, Il1r1, Rftn1, Mtss2, Atf5, Nectin1, Kdr, Zfp36l2, Gpx3, Arpc4, Pltp, Ctdsp2, Ttc28, Fzd2, Hmox1, C1qtnf1, Smad6, Litaf,
Rpl22l1, Phc2, Ap2a2, Gm6311, Ets1, Rasip1, Ssh1, Rflnb, Hspg2, Tnpo2, Prss23, Ccl21b, Tnfaip2, Snca, Ednrb, Ube2o, Cpne1, Daam2, Gda, Tmem254, Mmd, Tie1, Sbno2, Kif26a, Eif4ebp2,
Ankrd27, Tecpr1, Rnf144a, Scn4a, Pcdhgc3, Ltbp4, Rps6ka2, Col6a3, Tcf3, Vat1, Vwa1, Gm14308, Ehmt2, Reln, Slc39a7, Cxxc5, Ormdl3, Ddah2, St3gal2, Pcnx3, Rps23-ps1, Stab1, Rnase4, Mrc2, Mgll,
Il4ra, Atp2a3, Tnrc18, Pttg1ip, Hr, Scrib, Cbx6, Nos2, Spef1, Ncapd2, Col1a1, Aqp7, Gpam, Prmt2ip, Ptms, Lratd2, Rhou, Itpkb, Gm8186, Col15a1, Nynrin, Adamts8, Zbtb9, Clstn1, Col18a1,
Megf8, Heyl, Cad, RP23-218K15.5, Pcdh18, Mex3d, Tor4a, Lars2, Synpo, Ccdc107, Axin1, Spata13, Klf10, Bap1, Iffo2, Fam43a, Agpat2, Atp9a, Slc43a2, Cx3cl1, Wdr81, Acsf2, Gm28439, Nck2, Fam171a1,
Cfd, Alkbh5, Srebf2, Lrp10, Gm7336, S1pr3, Nav1, Trp53i11, Pcdh1, Megf6, Amfr, Trarg1, Gm15801, Lgi4, Fam168b, AC149090.1, Rps13-ps2, Ets2, Arf3, Dtx4, Map3k11, Oaf, Amotl1, Slc25a37, Agap1,
Fads1, Mtch1, Hbb-bs, Arhgef10l, Ier2, Hba-a1, Pdcd5-ps, Ptgfrn, Bahd1, Trim28, Tspan15, Sgsh, Kirrel1, Sntb2, Lasp1, Serpine2, Acly, Adcy3, Impdh1, Ccl21e, Tspan2, Arhgap23, Arpc1b, Cmtm6, Ajuba,
Dgkd, Cd93, Rpl28-ps1, Plcb1, Cenpb, Fosl2, Wdr6, Gm12481, Btg2, Man1c1, Bpgm, Sash1, Bcr, Loxl1, Ucp2, Cldn5, Adora2a, Gm8783, Dcaf12, Arrb1, Gm10171, Mtrnr2l7, Unc119b, Ubald2, Rcan3

Down-regulated or lower (250):
Lsm7, Cox5b, Uba52, Polr1has, Pdcd5, Mrpl20, Utp3, Slirp, Cep290, Rpl10, Pfdn1, Apobec2, Atp5mj, Edf1, Micos10, Cox7c, Taf1d, mt-Cytb, Osgepl1, Lmod3, Swi5, Sh3kbp1, Dnajc19, Mpc1, Uqcrb,
Rtraf, Cox8b, Hmgn5, Gm28438, Eif3e, Ndufaf2, Zcchc7, Anp32a, mt-Atp8, Gm12895, Rsrc2, Upf3b, Ndufv3, Rbm6, Zfp268, Myl2, Tmem181b-ps, Uba52rt, Rpl36a-ps2, Rpl21, Ssbp1, Emc2, Gm28437, Atp5mf, Mrpl42,
Scgb1c1, Rps29, Tnni3, Mocs2, Zfp207, Prpf4b, Nol7, Bloc1s1, Sumo2, Cox20, Cwc27, Btf3l4, Ubl5, Atp5mk, Snrpd3, Nsfl1c, Metap1d, Ssb, Lztfl1, Mrps15, Mrpl21, Rbm5, Arglu1, Nsa2, Cdadc1,
Pfkfb2, Tecrl, Gm14295, Mfap1b, Mrip-ps, Itgb1bp2, Atp5mc2, Rps23, Gm15500, mt-Nd2, Psg19, Eif2s2, Fau, Smpx, Kiz, Cox6a2, GM21897, Ndufa6, Safb, Gng5, Ndufv2, Rpl23, Cwc15, Sem1, Filip1l,
Ndufs8, Srp9, Serbp1, Per3, Chrac1, Mrpl18, Clk4, Cox7b, BC005561, Rpl27a, Gm14410, Mmachc, Rpl30, Coxfa4, Cox6b1, Lyrm2, Ndufa12, Ndufa1, Larp1b, Dnajc8, Txndc17, Fam229b, Rps27, Gm28661, Ndufa13,
Timm8b, Timm8a1, Rps21, Iftap, Ndufa5, Uchl5, Cetn3, Rps17, Nexn, Snrnp27, Cfdp1, Mrpl52, Psma3, Rars1, Atp5if1, Gm3646, Myh7b, mt-Nd1, Acot13, Rpl24, Lsmem1, Srek1ip1, Schip1, Gm29216, Mrps21,
Zmat2, Atp5me, Rbm39, Mrpl32, Cox17, Mrpl22, Zfp97, Snrnp70, Atp5pf, Lrrfip2, Ndufb5, Carnmt1, RP23-402O17.1, Ogn, mt-Co1, Ndufs4, Sltm, Rps24, Dynlrb1, Fxr1, Nsrp1, Cep128, Npm1, Mlip, Pnn,
Mlf1, Mcee, Tnnt2, Mov10l1, Arl3, mt-Nd3, Uqcr11, Tmem258, mt-Atp6, Pigp, Trdn, Rpl28, Eny2, S100a13, Gm10053, Cycs, Rpl23a, mt-Nd4, Smim11, Gm14391, Rpl36al, Rpl36a, Ndufa11, Ndufb3, Gm12896, Mix23, Mrpl47,
Sarnp, Rpl31, Rpl38, Ppig, Il15ra, Luc7l3, Ndufb4, Pnisr, Dnttip2, Mgst3, Rbis, Yipf7, Fkbp3, Dpm1, Utp11, Srp54a, mt-Nd5, Gm14325, Rbm25, Anapc13, Tra2b, Pin4, Mphosph8, Zkscan3, Mtres1,
Ccar1, Dynlt1b, Atp5f1c, Cbr4, Zfp386, mt-Nd4l, Pde7a, Abracl, Zfp960, Lrrc39, Pfdn6, Ttc32, Ttc14, Spag7, Tia1, Denr, Prpf38b, Rpl5, Nemf, Sub1, Ik, Gm17132, Fxyd1
